Lomustine-8.75 mg/kg in Corn Oil-Rat-Bone marrow-5d
Rattus norvegicus, Enrichr library DrugMatrix

Set type: genes differentially expressed in rat or human cells and tissues after a compound
Resource: https://ntp.niehs.nih.gov/drugmatrix/

Up-regulated or higher (307):
Abtb2, Acadvl, Acta2, Adam10, Adora1, Adra1b, Adra2b, Aif1, Akr1a1, Alad, Alas2, Alox15, Alox5ap, Apeh, Apobec1, Apoe, Araf, ARD1, Arf5, Arhgap8, Arhgef7, Asic3, Asns, Atp1a3, Atp1b3,
Atp5mc2, Atp5pb, Atp5po, Atp6v1c1, Baat, Bach1, Bcas2, Bnip3l, Brd2, Bsdc1, Bsg, C1qa, C1qb, C1qc, C5ar1, Cabp7, Canx, Capg, Capn15, Capn9, Cc2d1b, Ccng1, Ccr5, Cd302, Cd320,
Cd36, Cd63, Cdc25b, Cdc42, Cdr2, Cenpt, Chst10, Cited4, Clic2, Cma1, Cndp1, Coa5, Creg1, Ctla2a, Ctsd, Ctss, Cxcl12, Cyb5a, Cyp1b1, Daam1, Dapk1, Ddx1, Ddx27, Deaf1, Degs1,
Dek, Dennd4b, Dhrs1, Dnase1l3, Dohh, Dpf1, Dpp7, Dusp2, Dusp6, Efnb3, Eif4e2, Eif4ebp1, Emc6, Ezh1, F5, Fam111a, Fam89b, Fcgr3a, Fcgrt, Fcna, Fcnb, Fech, Fermt3, Fgl2, Fn3k,
Foxa3, Fth1, Fxyd2, Gadd45a, Gatad2b, Gda, Ghdc, Gldc, Glp2r, Gpnmb, Gpx3, Grn, Gss, Gsta2, Gtpbp2, Gypc, Hal, Hemgn, Hipk1, Hmga2, Hmox1, Hnrnpf, Hopx, Hpn, Hprt1,
Hspa5, Hspa8, Ibsp, Id3, Idh3g, Ifit1, Inpp5f, Irf9, Isca1, Isca2, Isg20l1, Isyna1, Itm2c, Katnbl1, Kcna2, Khk, Pnp, Kmt2b, Kti12, Lamp1, Lamtor1, Lcn2, Lgals3bp, LOC366772, Lrba,
Lrp1, Lrpap1, Lsp1, Lyz2, Lzts2, Mag, Manbal, Map2k5, Mbd3, Mdc1, Med25, Mgat1, Mgat3, Minpp1, Mob2, Mov10, Mpst, Mrps24, Mrps5, Msrb1, Mxd3, Mylk2, Naxe, Ncln, Ndufb11,
Ndufb8, Ndufs7, Nedd4, Nkg7, Npc2, Nptxr, Nrbp1, Numb, Odc1, Orm1, P2rx2, P4hb, Pabir1, Padi3, Papss1, Pcmtd2, Pcna, Pcsk7, Pfkl, Pgam1, Pgk1, Phospho1, Pip4k2a, Pip5k1c, Pkd2,
Pklr, Pla1a, Plac8, Pnrc2, Pole, Pole4, Polr2c, Polr2i, Ppm1f, Ppp1ca, Ppp1cc, Ppp1r9b, Prdx1, Prdx2, Prdx4, Prelid1, Prf1, Prkag1, Prph, Psma1, Psmd3, Psmd4, Psme1, Ptpn7, Pttg1ip,
Pycard, Rab11b, Rab43, Rai14, Ramp1, Rapsn, RGD1563521, Rgr, Rhoc, Rhog, Rnf10, Rpl10a, Rpl12, Rpl29, Rpl6, Rps10, Rrp7a, RT1-Da, RT1-DMa, S100a4, S100a9, S100b, Sar1b, Sars1, Sdf2l1,
Selenbp1, Selenop, Septin5, Serpina3m, Sert1, Setd1a, Sft2d1, Slc14a1, Slc25a20, Slc25a21, Slc48a1, Slc6a18, Slc7a7, Slk, Slpi, Smad5, Smco4, Snx3, Srd5a3, Srm, Srsf11, Ssna1, Stmp1, Stx1b, Taldo1,
Thpol1, Tmbim6, Tmcc2, Tmem14c, Tmem176a, Tmem86a, Tmpo, Tnf, Tnfsf12, Tp53, Tpm4, Tprg1l, Tpsb2, Tpt1, Trappc2l, Trappc5, Tuba1b, Tubb5, Tyrobp, Ubqln1, Ucp2, Unc119, Urah, Usp2, Vcam1,
Vim, Vipr1, Vps29, Vps51, Ypel3, Ypel4, Ywhag

Down-regulated or lower (293):
Zfp36l2, Baz1b, Glod5, Phb2, Auh, Snrpb, Mthfd2, Cdipt, Sdcbp, Uqcrh, Ywhah, Macroh2a1, Dync1i2, Cdkn2c, Fcmr, Rpl23, Hip1r, Sub1, Ceacam1, Mki67, Dnmt1, Adora3, Hmgn3, Dhx38, Dnajc9,
Tubb4b, Uhrf2, Lypla2, Jchain, Arhgap11a, Gmfg, Mphosph8, Rsrc2, Ndufb7, Spcs3, Chd3, Stk10, Ubl3, Cs, Tbca, Prr13, Xpo7, St3gal6, Cops2, Rpl32, Rps8, Rps19, Use1, Stmn1, Tmem134,
Eif5b-ps1, Atg12, Prkd2, Ip6k1, Nup210, Hp1bp3, Hmgb2, Top1, Pcbp1, Prpf38b, Anp32e, Prps1, Trappc13, Hmgn1, Rnps1, Adgre5, Stard7, Anxa1, Rfc1, Rbm39, Rps11, Tardbp, Mpp1, Cd37, Arl8b,
Snx2, Atp5mc1, Hmgb1, Wdr1, Slc30a9, Rassf5, Cd2bp2, Vdac2, Akt2, Myh9, Arhgdib, Tlnrd1, Cr1l, Fam117a, Tmem50a, Akt1, Ankrd13c, Glul, Arhgap45, Mta2, Arhgef18, Pkib, Sf3b2, Cdv3l1, Sit1,
Ehd1, Msl1, Smap2, Vps72, Ptcd3, Lyl1, Serbp1, Pik3cd, Ube2j2, Ndufa3, Xpo1, Cd74, Pan3, Cxxc5, Trim5, Rbbp7, Rbm10, Abtb1, Rbis, Zc3h15-ps3, Bpgm, Tgoln2, Cbfb, Arrb2, Clk4,
Hmbs, Tfrc, Luc7l2, Psmb3, Gle1, Actl6a, Usp33, Lig4, Sec11a, Ebf1, Nup107, Atp5f1c, H2az2, Rps3a, Haus4, Racgap1, Lcp1, Chek1, B3GNT1, Msl2, Son, Pacc1, Ddx54, Tfam, Rrm1,
Blk, Prg2, Atp5f1a, Commd8, Sh3bgrl3, Bst1, Zfp36l1, Arap1, Cnot9, Fbxw5, Uba2, Pts, Cib1, Rab24, Hk1, Marf1, Hnrnpm, Tomm22, Psme4, Stat2, Gstp1, Stt3b, Lsm5, Ss18, Cdca4,
Skap2, Ndufv2, Cdk11bl1, Ptp4a3, Fbxo11, Strip1, Tmem256, Cdc50a, Rps6, Tmem131l, LOC685548, Mrps33, Il2rg, Gripap1, Mmp14, Fmnl3, Btf3, Npm1, Smarcc1, Rps17, Rpsa, Igfbp5, Mif, HIAT1, Snrpel1,
Syvn1, Fam120a, Ncapd2, Arl5c, Gpsm3, Ndufa5, Ccl6, Ran, Coxfa4l3, Asb6, Ybx3, Syk, Phf2, Eif3h, Txnip, Psmd2, Casp2, Cltc, Nedd8, Glcci1, LOC120102456, Memo1, Eri1, Cnp, Vdac3,
Mier1, Kif15, Eif4e, Cfl1, Dstn, Hnrnpk, Clta, Rere, Serf2, Cic, Cops4, Lmo4, Tcp1, Srgn, Psma2, Chmp5, Rsl1d1, Ctnnbl1, Ostf1, Rpl10, Eef1b2, Tcp11l2, Cnot10, Ap2m1, Fundc1,
Tagln2, Spop, Diaph1, Ankrd10, Cox7b, H2ax, Rps15, Chchd3, Cggbp1, Nid2, Nme2, Fbl, Zfand6, Ap1s2, Lsm14a, Stk38, Emc10, Nfe2, Rps20, Ptpn6, Atp5mc3, Polr2g, Nek9, Gpbp1, Tmed9,
Park7, Ubqln4, Sfpq, Rpia, Urod, Psma4, Psma5, Tbce, Arl6ip5, Topbp1, Il16, Rbm8a, Cdip1, Kmt2c, Nsun2, Itpa, Ptpn11, Akap17a
